Organism: Mus musculus
Source: Enrichr library Gene Perturbations from GEO
Set type: genes differentially expressed after knockdown, knockout, mutation or overexpression of the named gene
Resource: http://www.ncbi.nlm.nih.gov/geo/

Up-regulated or higher (262):
Abcg2, Acadm, Acat1, Acot7, Adamts12, Agt, AI256396, Aimp1, Akap12, Akr1b8, Anapc13, Anapc5, Angptl4, Anp32a, Anxa2, Anxa5, Ap3s1, Appl2, Arhgef25, Arl3, Arpc1b, Asnsd1, Aspn, Atp5f1a, Atp5mf,
Atp5pd, Atraid, Bag1, Basp1, BC094435, Bgn, Bicc1, C1s1, C78339, Calr, Cav1, Ccdc80, Cd248, Cd302, Cd81, Cd9, Cdk5rap3, Cfdp1, Clk1, Cnih1, Cnpy2, Col1a1, Col1a2, Col27a1, Col3a1,
Col4a1, Col4a2, Col4a5, Col5a2, Col6a1, Col6a2, Col6a3, Colec12, Commd3, Cope, Copz2, Cox4i1, Cox6b1, Cox7a2, Cox8a, Cpe, Crlf1, Cst3, Ctla2a, Cxcl12, Cyp2c55, Dad1, Ddr2, Dlk1, Dnm1,
Dnm3os, Dpysl2, Dynlrb1, Ech1, Eci2, Eef1a1, Eef1g, Egr1, Eid1, Eif4a2, Eif4b, Emp3, Erp29, Etfb, Eva1b, Fabp4, Fabp5, Fah, Fam114a1, Fam217b, Fau, Fbln2, Fkbp3, Fndc3b, Fnta,
Frmd6, Gabarap, Gas1, Gchfr, Gm10268, Gm10709, Gm11702, Gm12481, Gm12508, Gm14419, Gm16409, GM19558, Gm2710, GM3601, Gm4076, Gm5526, Gpr153, Gpx8, Gsta4, Gstm2, Gstm5, Gstp1, H1f2, H2ac18, H2bc13,
H2bc22, Hadh, Higd2a, Hmgb1, Hmgb1l, Dap, Ifi27, Ift46, Itm2c, Kdelr1, Kxd1, Lamb1, Laptm4a, Ldhb, LHFP, Limd1, LOC100503055, Lox, Loxl1, Lpl, Ltbp2, Lxn, Maged1, Maged2, Manf,
Marcks, Mcee, Mdh2, Megf8, Mgp, Mmp2, Myl12b, Myl6, Mylip, Naca, Ndufa13, Ndufa8, Ndufb10, Ndufb11, Ndufv3, Nrep, Ntan1, Nup107, Oaf, Oaz1-ps, Osr1, Ost4, P4hb, Pabpn1, Paip2,
Pcyox1, Pdcd4, Pdgfc, Pdgfrb, Pgrmc1, Pigp, Plin3, Plpp1, Plpp3, Postn, Ppib, Ppic, Prdx3, Prkar2b, Pkd2, Pmp22, Rasa3, Rbm3, Rcn3, Rhoq, Rnf145, Romo1, Rpl10, Rpl11, Rpl13,
Rpl18a, Rpl21, Rpl27a, Rpl28, Rpl3, Rpl36, Rpl37a, Rpl4, Rpl6, Rpl7a, Rpl8, Rps14, Rps15, Rps2, Rps27rt, Rps5, Rps6-ps4, Rps7, S100a10, S100a4, Scara5, Sdf2, Sec23a, Sec24d, Selenop,
Septin9, Serpinf1, Sesn3, Spp1, Sh3bgrl3, Sh3pxd2a, Slc25a4, Slc35e3, Smyd2, Sned1, Snrnp27, Snu13, Sparc, Sparcl1, Srp14, Srsf5, Ssr3, Sub1, Suclg1, Svil, Tceal9, Tcf7l1, Tcp1, Thbs2, Thy1,
Tle2, Tmem176b, Tmsb10, Tpst1, Trappc1, Tsc22d1, Tspan3, Ufsp2, Uqcrh, Vdac2, Vkorc1, Zcchc24

Down-regulated or lower (338):
Dynlt3, Xaf1, Myd88, Psmb10, Cxcl10, Coro1b, Gm8203, Mx2, Eno1b, Lamp1, Irx1, Cox5a, Cyb5r1, Lrrc58, Rpia, H2-Q6, Cd47, Trim30d, Grina, Pnp2, Cd274, Ccl8, Syngr2, Gbp6, Parp12,
Psmb3, Snhg1, Dhx15, Casp4, Cxcl5, Gyg1, Hmox1, B2m, Phf11d, Cd151, Txn1, Ptges3, Ndufb6, Slfn9, Ifit3, Ifrd1, Arf6, Eif4a1, Hspd1, Rps11, Zbp1, Naa20, Grn, Ybx3, Litaf,
Ifi205, Apod, Iars1, Phc2, Slc25a22, Plk2, Atf4, Ccl7, Ly6e, Pptc7, Atf5, Lsm14a, Tor1aip2, Gars1, Tmem126a, Larp1, Lgals9, Chac1, Herc6, Gm6756, Irf1, Cacybp, Loxl3, Gm3150, Igtp,
Cdc34, Ranbp1, Timm10, Setdb2, Rab5c, Gm9706, Cnn2, Mpeg1, Cstb, Ifi202b, Med10, Psmd14, Gvin1, Tlr3, Plaat3, Rbm43, Gadd45a, Cmpk2, Gbp2, Rps27a, Scpep1, Ifi203, Capza2, Tnfrsf12a, Ppp1ca,
Ccl5, Gm20559, Pno1, Ran, B4galt5, Mx1, Tbrg1, Cdk4, Gbp3, Slc40a1, Plac8, Tapbp, Pkm, Trim25, Psmb2, Mir692-1, Oasl2, Nampt, Rps15a, Stat1, Thbd, Ifi35, Mrpl22, Isg20, Dnaja1,
Eif4ebp1, Psma5, Znfx1, Ifih1, Plscr2, Lgals8, Ly6a, Eif2ak2, Xdh, Eif2s2, Snrpb, Ifi204, Pgk1, Gnl3, Serpinb9, Ifi211, U2af1, Mcm6, Usp17la, Serpinh1, Mlkl, Adam9, Clic4, Nupr1, 4933412E12Rik,
Bst2, Cnbp, Rela, Atp6v0e, Cycs, Cdkn2a, Slc19a2, Eprs1, Erh, Tpi1, Map2k1, Ghitm, Rnf213, Sqstm1, Tgtp1, Golga7, Elmod2, H2-D1, F2r, Psmb8, Trib3, Csprs, Lgals3, Marchf5, Nptn,
Psma7, Ifitm3, Gm8096, H2-T22, H2-K1, Cdkn1a, Prl2c2, Samd9l, Ccnd2, Irgm1, Rps27l, Abracl, Fkbp9, LOC100503923, Irgm2, Actg1, Thbs1, Daxx, Cebpb, Ubc, Vapa, Eif5a, Snhg12, H2-T23, Gm19579,
Slfn2, Shisa5, Degs1, Lgals3bp, Antxr2, Ddx39a, Oas1b, Zfas1, Ube2d3, Trim30a, Ctps1, Cct6a, Ifi47, Tcea1, Psme2, Aldoa, Ifit2, Nfe2l1, Tor3a, Tmbim6, Rnf114, Ifi44, Ddit4, Ftl1, Hspa9,
C1qbp, Neat1, Acaa1b, Rsad2, Lamp2, Dtx3l, Gm13363, Irf7, Gps1, 1110038B12Rik, Psat1, Helz2, Rap1b, Ogfr, Snhg6, Hint1, Tap2, Rpl22l1, AI607873, Cited2, G3bp2, Cxcl1, Oser1, Atp1b3, Nars1,
GM20253, Gm5643, Tspo, Mdm2, Mndal, Tgif1, Dazap2, Tmsb4x, Tent5a, Aida, Cndp2, Sppl2a, Eif3c, Oas1a, Mrpl32, Isg15, Ms4a4d, Smim15, Melk, Msn, Timm23, Tars1, Pfn1, Iigp1, Set,
Igf2bp2, Eif1, Ddit3, Slc7a5, Psme1, GM19420, Asns, Tmem140, Rab5a, Axl, H2-L, Ly6c1, Rhoc, Vdac3, Anxa3, H2az1, H2-M3, Pcbp1, Prdx1, Ifit1, M6pr, Cct2, Naf1, Phgdh, Nmi,
Ube2l6, Atp6v1c1, Samhd1, Tor1aip1, Gbp10, Parp9, Pnp, Pcgf5, Lonp1, Sumo1, Rpl27, Lamtor5, Pgam1, Gng12, Parp14, Acot2, Gbp7, Mt2, Lrrc8a, Rap2c, Usp18, Rnf139, Sars1, Tmem184b, Nlrc5,
Mitd1, Slfn8, Pgd, Nop58, Cox18, Cct3, F3, Slc3a2, Clec2d, Taf9-ps, Rps13, Ccl2, Psmb9

Gene list: Kdm1a KD mouse GSE25423 sample 484
Study: GSE25423
